Luzindole
Homo sapiens, Enrichr library LINCS L1000 Chem Pert Consensus Sigs

Set type: genes differentially expressed after treatment with a drug or compound
Resource: https://maayanlab.cloud/sigcom-lincs/#/Download

Up-regulated or higher (244):
ABCC5, ACKR3, ACOX2, ACTN1, ADAT1, ADGRE5, ADH1B, ADIPOQ, AHNAK2, AKAP1, AKR1B10, ALDH1A1, ALDH1A3, ALDH3A1, ANPEP, ANXA1, APOBEC3B, ARHGAP12, ARPP19, ASAP1, ASAP2, ASPN, BAZ1A, BCAR3, BIK,
BLNK, BPHL, BUB1, C5AR1, CA12, CA2, CALD1, CAMK2N1, CANT1, CAV1, CCL20, CCN1, CD36, CD44, CDC20, CDC45, CEACAM5, CEACAM6, CENPF, CEP55, CEP68, CHEK1, CHMP6, CIAO3, CLC,
CLIP1, COL15A1, COL3A1, COL5A1, COL5A2, COL6A3, COL8A1, COLEC12, COTL1, CREBL2, CSTA, CTSH, CXCL12, CYP1B1, DBN1, DCBLD2, DFFB, DHRS3, DIPK1A, DKK1, DLD, DMXL2, DNAJA3, DTL, EFCAB14,
EFEMP1, EHBP1, EIF5, EMP1, EOGT, EREG, EXTL2, FABP4, FABP5, FAP, FGF13, FGFR2, FKBP1B, FZD2, GABRP, GALNT12, GBP1, GCFC2, GINS1, GINS2, GNG11, GPATCH8, GPRC5A, GPX1, GTPBP8,
HBD, HNMT, HOXA10, HOXB7, HPS4, HSD11B2, IARS2, ID1, IFRD2, IGSF3, INAVA, ITGAE, KIF15, KIF18B, KIF1B, KIF23, KLF4, KLHL27, KRT81, LAMA4, LEF1, LGALS3, LGALS4, LOXL1, LOXL2,
LUM, LYST, MANSC1, MAPK1, MAPK14, MAT2A, MCM10, MCM2, ME2, MFAP5, MFSD1, MMD, MNDA, MRPS16, MYO1B, MYO5C, MYOF, NACC2, NADK, NDC1, NEK2, NETO2, NFATC4, NINL, NQO1,
NRN1, NT5E, P2RY14, PCLAF, PCNA, PDGFD, PDLIM2, PER3, PHLDA1, PI3, PLBD1, PLN, PLS1, PLXNA1, PLXNB2, PMM2, POLR2K, POMGNT1, POSTN, PPP2R5E, PRAME, PRR15L, PTGER3, PTGER4, PTGFR,
QRSL1, RAB25, RACGAP1, RCAN1, RNF128, RNF130, RNH1, ROBO1, RPIA, RRM2, RTN1, RUVBL1, S100A8, S100P, SCD5, SCG2, SEC23A, SEMA3C, SERPINB2, SHC1, SHOX2, SHTN1, SIGMAR1, SLC12A8, SLC16A1,
SLC19A1, SMAD1, SMAGP, SMC2, SNX10, SNX11, SOCS2, SORBS1, SORBS3, SOX11, SPDL1, STEAP1, STK39, TBC1D8B, TBC1D9B, TCF7L2, TFCP2, TFRC, TGFA, TGFBR2, THBS2, TIGAR, TIMCC, TIMP3, TLE2,
TLR4, TMEM158, TMEM97, TNC, TNFAIP2, TNFRSF11B, TOR1A, TP53I3, TRIM2, TSPAN6, TYMS, TYRP1, UBE2C, UBE2D1, USP33, VDR, ZFP36L1, ZWINT, ZZZ3

Down-regulated or lower (244):
STUB1, CDK2AP2, SATB1, MMP7, ASS1, SELL, PTPN1, APOC1, LAMC3, SCGB2A2, NEBL, LMCD1, CYTIP, LAMP1, SEC61G, RRAGC, PLCB3, ACSL5, NELL2, DIO2, WASL, PDGFRA, ETNPPL, VAMP8, RHOBTB3,
MAP2K5, CADM1, LIMCH1, ME1, DUSP10, CAST, SOX4, CTH, HSD11B1, PNRC1, DDIT3, DNAJC12, GATAD2A, ACTA1, ENC1, BCAT1, FILIP1L, TPD52L1, GNAS, IL33R, RPS4Y1, DAPK1, HYOU1, NPC2, CXCL14,
SAT1, DDIT4, GUSB, NSG1, FBP1, TARP, ADNP2, KLK5, PLAT, ANO1, MPC1, SFTPC, CD55, CD37, NUP85, PTN, MMP10, SST, HNRNPH2, TNNC1, SLC34A2, MAGED2, MXI1, GNAI1, RNASE1,
PAPSS2, DEPTOR, IL2RG, CHAC1, CD300A, NHERF1, FASN, BAALC, NRIP3, NDRG1, EFHD1, PROM1, RUNX3, TRAPPC6A, TNNT1, TSC22D3, DUSP11, TUBB4A, CD9, ALCAM, STIP1, RAPGEF5, ARL4A, KRT17, SLC30A1,
TPP1, CASP10, GPM6B, RBP1, HMBOX1, C6, DEPP1, PITPNC1, SMAP1, COLEC11, PDLIM3, ANOS1, CCDC86, CEP57, MAP7, DNAJC1, DLK1, APOD, KLF13, TACSTD2, PUF60, SLC39A4, ASCL1, GHR, KRT18,
COL4A5, GREB1, AGT, TATDN2, KIT, CFH, HSPB8, ZDHHC11, CHIC2, GAS6, TCIM, GSTZ1, DCXR, E2F2, XBP1, TUBB6, DUSP5, DNAAF1, SYNE1, RABGAP1L, AKAP8L, SHMT2, LDOC1, MACROD1, TM4SF1,
ATP8A1, TPP2, PLAAT3, PTPRCAP, RRAGD, SQSTM1, NBPF10, MAP3K5, QPRT, COXFA4L2, ITM2A, NOTCH2NLA, KCNJ16, EEF1D, CXCL13, WDTC1, ELOB, LCP1, FAM8A1, SYT1, CD48, HSPA5, DSP, RAP1GAP2, PDE4DIP,
PLXND1, NFKB2, S100A2, ZBTB16, ABCA3, PDIA5, CORO1A, TMT1A, PPP1CA, MYBPC1, SELPLG, IKZF1, PARP8, KLHL24, RPS6KA2, TBX3, ATP6V1G1, HAMP, PDZK1, HECA, ADCY9, LY6E, JCHAIN, IFITM1, GJA1,
SC5D, CST1, ZNF586, HMOX1, RB1CC1, SUV39H1, UBE2B, CHRM3, STN1, ATP5F1E, NNMT, AQP3, APLP2, SDS, DHRS2, LAMP5, CYBA, HSPA8, BST2, IFNGR1, CDKN1C, PIK3R1, ITM2C, TENT5A, RGS4,
ZNF165, IL13RA2, TXNIP, CH25H, PAEP, STAR, IDI1, CTSL, BANP, SORL1, MAOB, SEC14L1, CDKN2A, PELI1, MLPH, SLC1A1, TTN, AP3S1, G6PD
